Set: Crispr Non-Canonical Nucleosome Baf GSE129846 13
Species: Mus musculus
Database: Enrichr library RNAseq Automatic GEO Signatures Mouse
Study: GSE129846
Set type: genes differentially expressed between conditions of a GEO RNA-seq study

Up-regulated or higher (250):
Aars1, Acadvl, Acp1, Adarb1, Adgrl1, Ahi1, Aldh2, Angptl2, Anp32b, Ap3s1, Armcx4, Asns, Atf4, Atp5mf, Basp1, Bcat1, Bmyc, Bsg, C1qbp, C9orf72, Cars1, Ccl3, Ccl4, Cct3, Cct5,
Cct7, Chchd10, Cks2, Clpb, Cnn3, Cox17, Cox7b, Cth, Ctps1, Ddx1, Ddx3y, Dut, Eea1, Eef1b2, Eef1d, Eef1g, Egln3, Egr1, Egr2, Eif2s2, Eif2s3y, Eif3c, Eif4a-ps4, Epb41l2, Epcip,
Ero1a, Fabp5, Fam98b, Fbl, Fh1, Fzd7, Galk1, Galnt3, Gar1, Gars1, Gatm, Rgs16, Gem, Gfi1, Gm10052, Cycs, Gm10275, Gm13092, Gm15387, Gm15500, Gm28661, Gm29216, Gm5148, Gm7536, Golga7,
Got1, Gpd2, Grip2, Hax1, Hilpda, Hk2, Hmgn1, Hmgn5, Hnrnpa1, Cpd, Hsp90ab1, Hspa5, Hspa9, Hspd1, Hspe1, Iars1, Il10, Il24, Impdh2, Ipo5, Irf8, Itm2a, Jag2, Kdm5d, Lamc2,
Las1l, Ldhb, Lig1, Lonp1, Lsm4, Lta, Mars1, Mcm5, Mcm7, Metap1, Mif, Atr, Morf4l2, Pfn2, Mrpl23, Mrto4, Mt1, Mt2, Mthfd1, Mthfd2, Myb, Myo10, Nap1l1, Nars1, Ncf1,
Ncs1, Ndufs6, Nlgn2, Noazfp, Noc2l, Nop56, Npm1, Nsun2, Nupr1, Odc1, P4ha2, Pa2g4, Pabpc4, Park7, Pdap1, Pde7a, Pdia6, Penk, Perp, Pfdn5, Phf10, Phgdh, Pim3, Pkp2, Pla2g12a,
Plek, Plxna3, Ppfibp1, Prelid3b, Psat1, Psmb6, Ptma, Lars1, Ptprs, R3hcc1, Rabggtb, Ran, Rbbp7, Rbm17, Rbpj, Rbpj-ps3, Rcc2, Rpl10, Rpl10a-ps1, Rpl11, Rpl13, Rpl14-ps1, Rpl21, Rpl22, Rpl23,
Rpl26, Rpl27a, Rpl3, Rpl30, Rpl31, Rpl32, Rpl35, Rpl35a, Rpl36a-ps2, Rpl36al, Rpl36a, Rpl37rt, Rpl39, Rpl7a, Rpl8, Rplp2, Rps12-ps9, Rps13, Rps15a, Rps2, Rps20, Rps26, Rps27a, Rps29, Rps8, Rpsa,
Ruvbl1, Sars1, Sdf4, Sec61g, Sem1, Set, Spp1, Shmt2, Slc25a5, Slc35d3, Slc39a8, Slc3a2, Slc44a1, Slc4a11, Slc7a1, Slc7a5, Smox, Smyd3, Smyd5, Snrpa1, Snrpf, Sod1, Ssrp1, St13, Stk38l,
Stoml2, Taf15, Tars1, Tcp1, Tfrc, Tgm2, Timeless, Tnfrsf8, Tomm20, Tomm7, Ttc39c, Tubb2b, U2af1, Uap1, Umps, Uqcrq, Uty, Vldlr, Xpot, Yars1, Ybx1, Ybx3, Zbtb32, Zfas1

Down-regulated or lower (250):
4930523C07Rik, 9930111J21Rik1, 9930111J21Rik2, Aak1, Abcg1, Abhd2, Ablim1, Add3, AI467606, Akap13, Akna, Ankrd44, Arap2, Arhgap1, Arhgap25, Arhgap31, Arhgap4, Arhgef1, Arhgef11, Arhgef18, Arid5b, Arl4c, Atf7ip, Atp10d, Atp1b3,
Atp2a3, Atp8b4, B4galt1, Bcl2l11, Bcl9l, Bin2, Btg2, Capn2, Ccr2, Ccr5, Ccs, Cd27, Cd48, Cd52, Cd8a, Cd8b1, Cdc25b, Cdc42se1, Cdipt, Chd3, Cnn2, Ctsa, Cxcr3, Cyth1, Dennd1c,
Dgka, Dnah8, Dock11, Dock2, Dock8, Dok2, Drc1, Dtx3l, Dusp7, E2f2, Ecm1, Eeig1, Elf1, Elf4, Entrep3, Ep300, Epsti1, Fam53b, Flna, Foxo1, Foxp3, Frmd5, Gata1, Gata3, Gbp2,
Gbp3, Gbp4, Gbp6, Gbp7, Glipr2, Gm12250, Gm14519, Gm2a, Gna15, Gramd4, Gvin-ps6, Gvin2, Gvin3, Gvin4, Gzma, Gzmc, H2-T24, H3f3c, Hipk2, Hsd11b1, Ifi203, Ifi206, Ifi209, Ifi27l2a, Ifi47,
Ifitm1, Ifitm3, Ighd, Ighm, Igtp, Iigp1, Ikzf2, Il10ra, Il1rl1, Il2rg, Il6st, Inpp4b, Ipcef1, Iqgap2, Irf2, Irf9, Irgm1, Irgm2, Itga6, Itgae, Itgb3, Itih5, Itpkb, Jak1, Jaml,
Kat2b, Kat6a, Kbtbd11, Kdm2a, Kif21b, Klf13, Klf2, Klf3, Klrk1, L1cam, Laptm5, Lats2, Lbh, Lfng, Lgals3bp, Lrrc8a, Lrrc8c, Lsp1, Ly6c1, Ly6e, Macf1, Madd, Mark2, Mef2d, Mndal,
Ms4a4b, Ms4a6b, Mtmr3, Mxd4, Myadm, Myo1f, Nbeal2, Nfatc2, Nin, Nipal3, Nlrc5, Npc2, Oas3, Osbpl5, Osm, Pacs1, Pag1, Parp14, Pdcd4, Pde2a, Pglyrp2, Pik3r5, Plec, Ppm1h, Ppm1l,
Ppp1r18, Ppp1r9b, Prkcq, Prkd2, Prkx, Ptpn9, Rap1gap2, Rasa3, Rasgrp1, Rasgrp2, Rcbtb2, Rcsd1, Resf1, Rgs14, Rigi, Ripor2, Zfp36, Rnf213, Rpl15-ps3, Rps15a-ps7, S100a4, S100a6, S1pr1, S1pr4, Samd9l,
Samhd1, Saraf, Sash3, Sbk1, Sell, Selplg, Serinc3, Sh2d3c, Shisa5, Sike1, Sla2, Slamf6, Slc12a6, Slc17a9, Slc44a2, Slfn1, Slfn2, Slfn8, Socs2, Socs3, Sp100, Spn, Ssh2, Stk10, Stk38,
Sun2, Syt11, Tapbp, Tgtp1, Tgtp2, Tlr1, Tmem64, Tnfrsf26, Trbc1, Trbc2, Trib2, Trim56, Tspan32, Tspoap1, Txnip, Ube2h, Ube2l6, Usp28, Vps13c, Vsir, Wars1, Zbp1, Zbtb4, Zfp217, Zscan29
